Gene list: BG-FA-0953
Species: Homo sapiens
Database: Enrichr library LINCS L1000 Chem Pert Consensus Sigs
Set type: genes differentially expressed after treatment with a drug or compound
Resource: https://maayanlab.cloud/sigcom-lincs/#/Download

Up-regulated or higher (245):
ABCC4, ABCG2, ADM, AHSA1, AKR1C1, AKR1C2, AKR1C3, ANGPT2, ARC, ATF3, ATF4, ATF5, ATP6V1G1, AZU1, BAG3, BCL7B, BCS1L, BGN, BMP2, BRIX1, C1QA, C1QB, CACYBP, CADM1, CBR3,
CCNL1, CD163, CD38, CD4, CDC25A, CDKN1A, CEBPA, CFB, CHD7, CHI3L1, CHORDC1, CHST11, CKS2, CLU, CSNK1E, CSRP1, CSRP2, CTH, CTSG, CTSL, CXCL8, CYTL1, DDIT3, DDIT4, DDX39A,
DKK4, DNAJA1, DNAJB1, DNAJB4, DNAJB9, DNAJC2, DOK5, DUSP1, DUSP2, ECM1, EDNRA, EDNRB, EFNB2, EGR1, EIF3D, EIF4H, EPHX1, ERG, FABP5, FAM110B, FHL2, FKBP11, FOLR1, FOS, FOSB,
FOSL1, FRS2, FTH1, GABPB1, GADD45A, GADD45B, GADD45G, GCLM, GEM, GLA, GLRX2, GMFG, GNAS, GPM6B, GRPEL1, HAS2, HDAC9, HERPUD1, HEY1, HGS, HLA-DQA1, HMGCS1, HMOX1, HNRNPDL, HSP90AA1,
HSP90AB1, HSPA1A, HSPA5, HSPA6, HSPA8, HSPD1, HSPE1, HSPH1, ID1, IER2, IER5, IFI30, IFRD1, IFRD2, IL11, IL13RA2, ING3, IP6K2, IRF1, JMJD6, JUNB, KCTD5, KEAP1, KLF10, KLF4,
KLHL21, KRT5, KRT6A, LAPTM5, LGALS3, LMNA, LRP4, LRP8, LRRC15, LYPD1, MAFB, MAFG, MAMLD1, MCL1, MFAP2, MMP3, MRPL18, MS4A4A, MSX1, MT1E, MT1F, MT1G, MT1H, MT1HL1, MT1M,
MT1X, NEDD4, NOAZFP, NOP2, NR1D2, NR4A1, NR4A2, NUDT9, NXF1, ODC1, OLFML2B, OSER1, PAK1IP1, PCDH17, PCDH9, PDE8B, PDLIM1, PDZD2, PFKFB3, PFN2, PGF, PHLDA1, PIR, PLAA, PLAUR,
PLIN2, PLK2, PLOD2, PLTP, PNP, POPDC3, PPIF, PPP1R15A, PPRC1, PSMD14, PTHLH, PTN, PUM3, RAE1, RHOB, RND3, RNF114, RNF167, RPP40, RRAGD, RRP12, RSRC2, S100A2, SAT1, SCG5,
SERPINB2, SERPINH1, SFN, SFTPA2, SFTPB, SLC3A2, SLC75A1, SLIRP, SMAD1, SNAI2, SOCS2, SPHK1, SQSTM1, SRSF7, STAB1, STK10, STK26, TCP1, TENT5A, TGFBI, TIPARP, TLR4, TM4SF1, TNFRSF12A, TPSAB1,
TRA2B, TRIP6, TWIST1, TWNK, TXNL1, TXNL4B, TXNRD1, TYMP, UGDH, UPP1, UTP14A, WT1, XBP1, YTHDF1, ZBTB38, ZFAND5, ZFP36, ZMIZ1, ZNF423, ZNF589

Down-regulated or lower (248):
NT5E, TACC1, HOXA10, NETO2, TNFAIP6, ADAM10, ANXA3, CANT1, F2R, CPOX, TCIM, ANXA4, LMOD1, NFE2L3, DMAC2L, PACSIN2, IFT57, CHRDL1, POSTN, RASGRP1, ARHGEF9, OSBPL8, TM2D3, TGFBR3, MARF1,
ADH1B, HOXB7, MMD, CES2, ADCY9, SLC6A8, NPDC1, ADARB1, B4GAT1, NMU, CDK14, OLFM4, MREG, LEPROTL1, ZKSCAN1, QPCT, SFRP1, SCP2, ACKR3, NISCH, SSBP3, MMP7, FGFR3, ACTG2, KAT6A,
CAMK2N1, AGBL5, RGS10, APOD, OXTR, CD59, TUBA1A, MARCKSL1, DCPH1, VPS28, ADIPOQ, CNN1, AREG, GSTM3, SKAP2, GSDMB, FABP4, CCNG1, AMIGO2, RAB4A, ADGRG6, RACGAP1, TGM2, KRT19, SPINK4,
CASP8, CCNB2, RHOBTB3, SIDT2, ANKRD46, SPINK1, STX7, LPAR6, MET, TCAF1, STK38, LBR, DAPK1, TBL1X, ERBB3, ABLIM1, F5, DLD, ARHGAP32, CD1E, CSTA, CDC42EP3, ABHD10, CMTM6, PROM1,
BCL11B, EHF, ERLIN2, PLLP, PLS1, AIDA, SOD2, BTBD3, HS2ST1, HPGD, NDRG2, PRAME, F2RL1, MOCOS, AHNAK2, PRC1, GBP2, CEACAM5, NDC80, GNPTAB, HSD17B2, MRTFB, NR2F6, HMGN4, DPYSL2,
HOPX, DHRS3, TSPAN8, ANXA6, STK39, CDH1, SEC23A, SH3BGRL, UGT2B15, EEF1A2, PSCA, ACSF2, RAB11FIP1, KCNJ15, CARHSP1, SDC4, ARL6IP1, FTO, DPP8, SALL2, CTSH, SCNN1A, NRIP1, TAF15, MX2,
NT5DC2, LPCAT1, STMN1, CCNA2, PRKAR2B, PRMT2, TMX4, BAD, GABRP, FXYD2, SERPINB9, PALLD, ALCAM, PIK3C2B, MAGEA3, SOX4, HMG20B, PTGER4, ALDH1A2, MAP3K5, GPR37, VPS13C, SERPINB5, TST, CYP3A5,
MLPH, ARL6IP5, GAS1, SVIL, CDC25B, FXYD3, PRKACB, CNPY3, SLC39A6, PLAAT4, CEACAM6, LITAF, ANXA11, AHNAK, ADO, CAV1, TMEM106C, TFPI, FNBP1, PTGER3, FBLN1, TNFAIP8, JAM3, VSNL1, PIK3CB,
PRDX2, CCL5, ABCD3, ISYNA1, MUC4, ERBB2, MACF1, LUM, TTC3, NPY1R, CA2, EPHB4, PRKD3, KLHDC2, PRKCB, SLC35E2B, FCGBP, FKBP1B, TOP2A, IMPA2, MYRF, GNAQ, GALNT11, LRRC1, GDE1,
ADA, TCN1, ZNF83, SULT1C2, HOXC6, PTGIS, RETREG1, BEX1, CLIC4, MGP, CDK19, GALNT12, TMEM45A, STEAP1, LGALS4, RARRES1, PLK1, TOX3, STS, BIRC3, LPP, TFF1, S100A12
